Set: CPC006 THP1 6H-BRD-K86574132-48.0
Species: Homo sapiens
Database: Enrichr library LINCS L1000 Chem Pert
Set type: genes differentially expressed after treatment with a drug or compound
Resource: https://clue.io/

Up-regulated or higher (115):
- ABCA1 (ATP binding cassette subfamily A member 1)
- ACOX1 (acyl-CoA oxidase 1)
- ACTB (actin beta)
- ADCY2 (adenylate cyclase 2)
- ADH5 (alcohol dehydrogenase 5 (class III), chi polypeptide)
- ADSL (adenylosuccinate lyase)
- AFP (alpha fetoprotein)
- AK2 (adenylate kinase 2)
- ALG8 (ALG8 alpha-1,3-glucosyltransferase)
- ALMS1 (ALMS1 centrosome and basal body associated protein)
- APMAP (adipocyte plasma membrane associated protein)
- APOOL (apolipoprotein O like)
- ARFGAP1 (ARF GTPase activating protein 1)
- ARHGEF3 (Rho guanine nucleotide exchange factor 3)
- ARNT2 (aryl hydrocarbon receptor nuclear translocator 2)
- ASAP2 (ArfGAP with SH3 domain, ankyrin repeat and PH domain 2)
- ASRGL1 (asparaginase and isoaspartyl peptidase 1)
- ASXL2 (ASXL transcriptional regulator 2)
- ATXN1 (ataxin 1)
- ATXN2L (ataxin 2 like)
- BAHCC1 (BAH domain and coiled-coil containing 1)
- BBS4 (Bardet-Biedl syndrome 4)
- BCLAF1 (BCL2 associated transcription factor 1)
- CA14 (carbonic anhydrase 14)
- CACNB2 (calcium voltage-gated channel auxiliary subunit beta 2)
- CAPRIN1 (cell cycle associated protein 1)
- CASP1 (caspase 1)
- CCL18 (C-C motif chemokine ligand 18)
- CCL25 (C-C motif chemokine ligand 25)
- CCND2 (cyclin D2)
- CD163 (CD163 molecule)
- CDC14B (cell division cycle 14B)
- CDC40 (cell division cycle 40)
- CDH3 (cadherin 3)
- CEP76 (centrosomal protein 76)
- CGA (glycoprotein hormones, alpha polypeptide)
- CLEC4A (C-type lectin domain family 4 member A)
- CLN5 (CLN5 lysosomal BMP synthase)
- CMAS (cytidine monophosphate N-acetylneuraminic acid synthetase)
- COLQ (collagen like tail subunit of asymmetric acetylcholinesterase)
- COPS7B (COP9 signalosome subunit 7B)
- COPS8 (COP9 signalosome subunit 8)
- CPD (carboxypeptidase D)
- CPED1 (cadherin like and PC-esterase domain containing 1)
- CPSF7 (cleavage and polyadenylation specific factor 7)
- CRIM1 (cysteine rich transmembrane BMP regulator 1)
- CTNNAL1 (catenin alpha like 1)
- DICER1 (dicer 1, ribonuclease III)
- DLGAP4 (DLG associated protein 4)
- DNAI2 (dynein axonemal intermediate chain 2)
- DPT (dermatopontin)
- DYNC1LI2 (dynein cytoplasmic 1 light intermediate chain 2)
- EI24 (EI24 autophagy associated transmembrane protein)
- ENPP1 (ectonucleotide pyrophosphatase/phosphodiesterase 1)
- EPOR (erythropoietin receptor)
- ERAP1 (endoplasmic reticulum aminopeptidase 1)
- FAM149B1 (family with sequence similarity 149 member B1)
- FBXL12 (F-box and leucine rich repeat protein 12)
- FBXO9 (F-box protein 9)
- FYN (FYN proto-oncogene, Src family tyrosine kinase)
- GPX2 (glutathione peroxidase 2)
- GUCY1B1 (guanylate cyclase 1 soluble subunit beta 1)
- GYS1 (glycogen synthase 1)
- H2BC8 (H2B clustered histone 8)
- HK1 (hexokinase 1)
- HLA-DRA (major histocompatibility complex, class II, DR alpha)
- IGHM (immunoglobulin heavy constant mu)
- IL16 (interleukin 16)
- IL6ST (interleukin 6 cytokine family signal transducer)
- ITGA4 (integrin subunit alpha 4)
- ITGA7 (integrin subunit alpha 7)
- ITGA8 (integrin subunit alpha 8)
- ITGB3 (integrin subunit beta 3)
- ITM2B (integral membrane protein 2B)
- LHCGR (luteinizing hormone/choriogonadotropin receptor)
- LSM14A (LSM14A mRNA processing body assembly factor)
- MPZL1 (myelin protein zero like 1)
- MROH9 (maestro heat like repeat family member 9)
- NEU2 (neuraminidase 2)
- NPEPL1 (aminopeptidase like 1)
- NQO2 (N-ribosyldihydronicotinamide:quinone dehydrogenase 2)
- NR0B1 (nuclear receptor subfamily 0 group B member 1)
- NR0B2 (nuclear receptor subfamily 0 group B member 2)
- NR2F6 (nuclear receptor subfamily 2 group F member 6)
- NR3C1 (nuclear receptor subfamily 3 group C member 1)
- NUP62 (nucleoporin 62)
- ODAD2 (outer dynein arm docking complex subunit 2)
- PAX4 (paired box 4)
- PIP4K2A (phosphatidylinositol-5-phosphate 4-kinase type 2 alpha)
- PKLR (pyruvate kinase L/R)
- PLCE1 (phospholipase C epsilon 1)
- PLIN3 (perilipin 3)
- PLP2 (proteolipid protein 2)
- PMPCA (peptidase, mitochondrial processing subunit alpha)
- PNLIPRP2 (pancreatic lipase related protein 2 (gene/pseudogene))
- PPIA (peptidylprolyl isomerase A)
- PPP2R5D (protein phosphatase 2 regulatory subunit B'delta)
- RAC2 (Rac family small GTPase 2)
- REEP4 (receptor accessory protein 4)
- REX1BD (required for excision 1-B domain containing)
- RPA1 (replication protein A1)
- RPA3 (replication protein A3)
- RREB1 (ras responsive element binding protein 1)
- SOX11 (SRY-box transcription factor 11)
- ST3GAL6 (ST3 beta-galactoside alpha-2,3-sialyltransferase 6)
- STUB1 (STIP1 homology and U-box containing protein 1)
- TBC1D1 (TBC1 domain family member 1)
- TLCD3A (TLC domain containing 3A)
- TMEM230 (transmembrane protein 230)
- TRIM13 (tripartite motif containing 13)
- UBQLN2 (ubiquilin 2)
- VAPB (VAMP associated protein B and C)
- WFDC8 (WAP four-disulfide core domain 8)
- ZNF821 (zinc finger protein 821)
- ZWINT (ZW10 interacting kinetochore protein)

Down-regulated or lower (60):
DDX18, CDKN1C, ARL4C, HLA-B, EPB41L2, DRAM1, CD320, EIF5A, NOTCH1, RMC1, ATXN7L1, MTCL1, IKBKE, SPRED2, KCNS3, ATP9A, ANK2, CIAPIN1, ETF1, HBS1L, CD24, AIMP2, COL18A1, CEP85, DCAF7,
CPNE6, BABAM2, SPDL1, ARHGAP15, CDC45, ADD3, KRT8P12, IL1R1, NRCAM, RENBP, ZNF586, IKBKB, TIMM22, EED, LMX1B, KPLCE, KCNB2, RRN3, CACYBP, CAPNS1, ATP5PO, CPOX, PTK2, DIMT1, BHMT2,
GPRASP3, CASP6, CCL11, PLPP3, CCND3, CHAT, ISL1, ATP8B2, ITPK1, ATF7IP
